Organism: Homo sapiens
Source: Harmonizome dataset CM4AI KOLF21J CRISPRi Gene Perturbation Atlas
Set type: gene perturbation
Association: gene-gene perturbation associations by differential expression of gene A following perturbation of gene B
Measurement: gene expression by RNA-seq

Increased expression (201):
MAP9, C6orf58, MSC, ASB17, FNDC7, RSPO3, FABP2, TSEN15, PBOV1, ALPK2, GJB3, TMEM100, IGFL3, TXNDC8, BTC, EPPIN, FOXA1, PKP1, IQCK, SLC25A41, SKOR1, MS4A15, LCN10, MEIKIN, TP53INP2,
STAP1, DNAH2, FAM81B, CYP4B1, TPH1, DSPP, RASGRF1, ANXA2R, TDO2, KCNU1, S100A1, NPIPA8, LRRC61, LRRC63, DIO3, TBC1D3, SULT6B1, HMG20A, RNF39, R3HDML, DRC5, CLDN14, HBG2, PNLIPRP2, ABCC12,
TMPRSS5, ASB9, ZNF705A, TUBA4B, HNF1A, RAG1, SELE, LOC114841035, AKAIN1, TRIM75, MUCL3, UBE2L5, TMEM270, ATP5MGL, TEKTIP1, DNAAF9, MOV10L1, OR10AG1, FRK, TBX20, ZNF98, ARHGDIB, ACR, NRN1, WEE2,
MCM10, HRH1, ASB15, ATP13A5, ACTL10, TACR2, PIWIL1, CFAP45, HAPLN2, ZIC4, ANXA10, ERVFRD-1, EDAR, MAGEB3, SLC6A3, HSPB2, CERKL, BTNL8, AQP6, CXCR6, KLF1, BPIFB1, HKDC1, MEFV, TAF7L,
NIM1K, GAGE10, TMEM150B, ONECUT3, PLEKHS1, PCDHGB1, LRCOL1, A3GALT2, IL17REL, CCL25, KCNK2, CGB7, DRD5, PENK, OR5B2, SLC38A3, GPR150, SERPINB7, CPN2, MGP, DKK1, FKBP1C, IP6K2, FGG, XG,
VWA3A, CLEC18C, ISLR, KCNN4, TIPE2, SIAH3, CDRT15L2, MESP1, GOLGA8N, FLRT3, IFITM10, SAR1B, NLRP9, ARGFX, TMPRSS12, IFNK, TGM1, STOML3, SLX1A, ASCL3, ZNF648, AOC1, ANGPTL5, GPR179, RTN4RL1,
DUOXA1, TRPM5, SP100, NUTM2B, NUTM2G, C14orf180, MAPK11, OR2V1, RHAG, MS4A12, KIF4B, TUBAL3, AGPAT5, WDR27, NPHP3, SLC5A11, H2BC8, TOPORS, GRAMD4, LHX6, SLC25A29, NIBAN3, CDH6, RSRC1, MED12L,
MBTPS1, SLC12A2, HTR2C, BST2, FGD6, HDLBP, CREB1, PDE5A, DDX27, RTTN, ZNF394, MYOZ3, ZBTB24, MPV17L, AGAP3, MGAT5B, EPB41L2, LYPD6B, ACOT9, MCUB, ING5, NFATC3, RWDD2B, HEPH, SAMD3,
FTCDNL1

Decreased expression (122):
- UPF3A (UPF3A regulator of nonsense mediated mRNA decay)
- FDXACB1 (ferredoxin-fold anticodon binding domain containing 1)
- BGLAP (bone gamma-carboxyglutamate protein)
- ORAI1 (ORAI calcium release-activated calcium modulator 1)
- HBQ1 (hemoglobin subunit theta 1)
- ZBED4 (zinc finger BED-type containing 4)
- PXDC1 (PX domain containing 1)
- RPL29 (ribosomal protein L29)
- LRRC36 (leucine rich repeat containing 36)
- NDUFA12 (NADH:ubiquinone oxidoreductase subunit A12)
- TMEM79 (transmembrane protein 79)
- ADRA1D (adrenoceptor alpha 1D)
- SAT1 (spermidine/spermine N1-acetyltransferase 1)
- SOX10 (SRY-box transcription factor 10)
- UNKL (unk like zinc finger)
- RAB33A (RAB33A, member RAS oncogene family)
- CHCHD2 (coiled-coil-helix-coiled-coil-helix domain containing 2)
- KLK1 (kallikrein 1)
- ACSS2 (acyl-CoA synthetase short chain family member 2)
- TBK1 (TANK binding kinase 1)
- OVGP1 (oviductal glycoprotein 1)
- ARL11 (ARF like GTPase 11)
- RFX5 (regulatory factor X5)
- DNASE2 (deoxyribonuclease 2, lysosomal)
- B3GALT4 (beta-1,3-galactosyltransferase 4)
- CLNK (cytokine dependent hematopoietic cell linker)
- HES2 (hes family bHLH transcription factor 2)
- GAD2 (glutamate decarboxylase 2)
- ZNF804A (zinc finger protein 804A)
- CLCF1 (cardiotrophin like cytokine factor 1)
- CXCL2 (C-X-C motif chemokine ligand 2)
- DRP2 (dystrophin related protein 2)
- CRYAB (crystallin alpha B)
- OR2A25 (olfactory receptor family 2 subfamily A member 25)
- SLC22A13 (solute carrier family 22 member 13)
- GFRA3 (GDNF family receptor alpha 3)
- CYP2E1 (cytochrome P450 family 2 subfamily E member 1)
- GNLY (granulysin)
- NDN (necdin, MAGE family member)
- TBX10 (T-box transcription factor 10)
- ARSI (arylsulfatase family member I)
- LGALS7B (galectin 7B)
- ABCG4 (ATP binding cassette subfamily G member 4)
- PSMD9 (proteasome 26S subunit, non-ATPase 9)
- SFRP4 (secreted frizzled related protein 4)
- GREP1 (glycine rich extracellular protein 1)
- ZNF365 (zinc finger protein 365)
- ACOX2 (acyl-CoA oxidase 2)
- ANO3 (anoctamin 3)
- KY (kyphoscoliosis peptidase)
- NECTIN4 (nectin cell adhesion molecule 4)
- CFAP141 (cilia and flagella associated protein 141)
- CASQ1 (calsequestrin 1)
- AKR7A3 (aldo-keto reductase family 7 member A3)
- CD177 (CD177 molecule)
- SDSL (serine dehydratase like)
- XKRX (XK related X-linked)
- TGM2 (transglutaminase 2)
- PSMA8 (proteasome 20S subunit alpha 8)
- CYP2C19 (cytochrome P450 family 2 subfamily C member 19)
- ITPKC (inositol-trisphosphate 3-kinase C)
- SRSF7 (serine and arginine rich splicing factor 7)
- UBE2Q1 (ubiquitin conjugating enzyme E2 Q1)
- RDH13 (retinol dehydrogenase 13)
- CDC42 (cell division cycle 42)
- RPL5 (ribosomal protein L5)
- SAP18 (Sin3A associated protein 18)
- RPS2 (ribosomal protein S2)
- MRPS18A (mitochondrial ribosomal protein S18A)
- FBLN1 (fibulin 1)
- CAMK1 (calcium/calmodulin dependent protein kinase I)
- LHCGR (luteinizing hormone/choriogonadotropin receptor)
- RIPK4 (receptor interacting serine/threonine kinase 4)
- RPS5 (ribosomal protein S5)
- NT5DC2 (5'-nucleotidase domain containing 2)
- C8orf33 (chromosome 8 open reading frame 33)
- EIF4EBP2 (eukaryotic translation initiation factor 4E binding protein 2)
- RPS4X (ribosomal protein S4 X-linked)
- ZNF615 (zinc finger protein 615)
- TAFA4 (TAFA chemokine like family member 4)
- CCAR2 (cell cycle and apoptosis regulator 2)
- C11orf52 (chromosome 11 open reading frame 52)
- CARHSP1 (calcium regulated heat stable protein 1)
- HDAC10 (histone deacetylase 10)
- CYCS (cytochrome c, somatic)
- SUSD5 (sushi domain containing 5)
- DPPA4 (developmental pluripotency associated 4)
- GNB3 (G protein subunit beta 3)
- PSMB4 (proteasome 20S subunit beta 4)
- ANKRD17 (ankyrin repeat domain 17)
- RNASET2 (ribonuclease T2)
- KLF12 (KLF transcription factor 12)
- RYBP (RING1 and YY1 binding protein)
- RPL8 (ribosomal protein L8)
- SLC33A2 (solute carrier family 33 member 2)
- RPS21 (ribosomal protein S21)
- CSTPP1 (centriolar satellite-associated tubulin polyglutamylase complex regulator 1)
- NCMAP (non-compact myelin associated protein)
- ABHD12B (abhydrolase domain containing 12B)
- GAB3 (GRB2 associated binding protein 3)
- FLII (FLII actin remodeling protein)
- CCDC60 (coiled-coil domain containing 60)
- RPL9 (ribosomal protein L9)
- CBR3 (carbonyl reductase 3)
- NFKB2 (nuclear factor kappa B subunit 2)
- USP27X (ubiquitin specific peptidase 27 X-linked)
- LBP (lipopolysaccharide binding protein)
- AQP5 (aquaporin 5)
- FAM222A (family with sequence similarity 222 member A)
- CCDC134 (coiled-coil domain containing 134)
- BNIP3 (BCL2 interacting protein 3)
- TRIP11 (thyroid hormone receptor interactor 11)
- PRKAG2 (protein kinase AMP-activated non-catalytic subunit gamma 2)
- ZNF581 (zinc finger protein 581)
- RPL41 (ribosomal protein L41)
- BCL9L (BCL9 like)
- MKRN2OS (MKRN2 opposite strand)
- TAFA1 (TAFA chemokine like family member 1)
- RPL13 (ribosomal protein L13)
- ARFGEF3 (ARFGEF family member 3)
- CMBL (carboxymethylenebutenolidase homolog)
- S100PBP (S100P binding protein)

Set: EIF2D
eukaryotic translation initiation factor 2D. This gene encodes a translation initiation factor involved in the recruitment and delivery of aminoacyl-tRNAs to the P-site of the eukaryotic ribosome in a GTP-independent manner. This gene was previously referred to as ligatin, but is now known to localize to the cytoplasm and localize and function with translation factors. Multiple transcript variants encoding different isoforms have been found for this gene. [provided by RefSeq, Jan 2011] (NCBI Entrez Gene Database, 1939)
